PTK2 knockdown 96h HEPG2
Homo sapiens, Enrichr library L1000 Kinase and GPCR Perturbations

Set type: genes differentially expressed after knockdown, knockout, mutation or overexpression of the named gene
Resource: https://clue.io/

Up-regulated or higher (300):
A4GNT, ABCD4, ACHE, ADAM22, ADCK2, ADCY10, ADCY2, ADCYAP1R1, ADGRE3, ADGRV1, AGGF1, AGO4, APBA1, ARHGAP26, ARHGAP28, ARHGAP5, ASB4, ASCL3, ASIC2, ATF6B, ATP4A, ATP4B, ATXN3, ATXN8OS, AVPR2,
B3GALT5, BBS9, BCKDHB, BEST1, BIN3-IT1, BMP3, BTN2A3P, C2CD3, CACNA1G, CARD14, CCDC33, CDC123, CDK2, CEBPE, CELF3, CEP41, CFAP46, CFAP74, CHRND, CHRNE, CLEC4E, CNGB1, CNNM2, CPEB3, CPLANE2,
CRHR1, CRHR2, CRYBB2P1, CRYGB, CSN2, CTIF, DCAF13, DELE1, DGCR5, DIAPH3, DLGAP1, DMPK, DNAAF8, DNAH9, DOCK5, DOP1B, DPF3, DPY19L1P1, DRICH1, DUX1, DYRK1A, EDRF1, EML2, EMX1, EPHA5,
EPM2A, ESS2, EXTL1, FAM110D, FAM224A, FCAR, FFAR3, FMO6P, FSCN2, FSHR, GABARAPL3, GAN, GAP43, GAPDH, GJA3, GJC2, GLP1R, GPATCH2L, GPR137, GPR162, GRIA1, GRIN1, GRM7, GSN-AS1, GSTM4,
GTPBP1, H3C11, HAB1, HCG4B, HCN4, HCRT, HLA-DRB6, HPCAL4, IFNW1, IFT54, IGHA1, IGSF9B, IL12A, IL22, IL25, IMPG1, INPP5B, KCNA1, KCNA10, KCNE2, KCNG2, KCNH4, KCNIP1, KIAA0319, KIR3DL1,
KLHL35, KMT2D, KRT19P2, KSR1, L3MBTL1, LAGE3, LAMA1, LCOR, LETM1, LFNG, LINC01587, LINC02249, LOC100130331, LOC100130741, LOC100506571, LOC441204, LOC92249, LPCAT4, LRAT, LRRN2, LZTS1, MAGEC3, MAGEL2, MAPK4, MAPK8IP2,
MAPK8IP3, MC5R, MED9, MEF2C, MGAT5, MPIG6B, MYF5, MYL10, MYO7B, MYO9B, NCKIPSD, NCR1, NCR2, NDUFAF5, NENF, NEU2, NEUROG3, NFS1, NGF, NHERF4, NMBR, NOS1, NPY4R, NRDE2, NSUN7,
OPRD1, OR1E1, OR2B2, OR2S2, OR3A3, OR7A10, OR7E19P, OSGIN2, PAPPA2, PCDHA6, PCDHGA9, PDCD1, PDE3A, PDE6A, PDIA2, PDX1, PDZD7, PGPEP1, PIAS2, PICK1, PID1, PIK3C3, POU2F2, POU3F3, PPIA,
PPIEL, PRKAG2, PRKCG, PRO2012, PRO2964, PSG2, PTAFR, QTMAN, RACK1, RAPSN, RBFA, RBMY2FP, REEP2, RPL13A, RPL17, RPL18, RPL24, RPL30, RPL37, RPS14, RPS15, RPS15A, RPS16, RPS24, RPS28,
RPS4X, RPS6KA6, RUNX1, SBNO1, SERGEF, SETD4, SIGLEC8, SIN3B, SIPA1L3, SLC28A2, SLC2A4, SLC34A1, SLC36A1, SLC49A3, SMNDC1, SOCS7, SP2, SPIDR, SPTBN4, SREK1, SSTR4, STX2, STX6, SYDE1, SYT12,
SYT13, TAF4B, TAPT1, TAS2R13, TAS2R9, TBR1, TBX4, TCF20, TECPR2, TECTA, THRA, THRB, TIAM2, TLE6, TLL2, TMSB4Y, TNFSF11, TNR, TRGV5, TRIM62, TRIM66, TRMT44, TRPC2, TTLL5, TUBA4B,
URB1, USP49, VENTXP1, VPS50, VPS53, WNT6, WRNIP1, WT1-AS, XIAP, ZBTB22, ZBTB7A, ZIC4, ZNF132, ZNF205-AS1, ZNF214, ZNF224, ZNF235, ZNF287, ZNF343, ZNF35, ZNF471, ZNF549, ZNF695, ZNF7, ZNF771

Down-regulated or lower (300):
A2M, ABCA11P, ABCF3, ABCG5, ACE, ACRV1, ACTL7B, ADAM19, ADISSP, ADRA1D, ADSL, AKAP4, AMELX, AMELY, ANGPT4, ANKRD26, AOC4P, ARF1, ARHGEF10L, ARIH1, ARR3, ART1, ASAP3, ASF1B, ASIC3,
ASPSCR1, ATF2, AZI2, BAZ2B, BCL2L11, BCR, BRCA1, BRCA2, BRD7, BRF1, BUB1, C9ORF38, CABIN1, CABP2, CAD, CASC3, CBX3, CBX8, CCDC87, CDKL5, CEMP1, CENPA, CENPO, CIAO1, CLASP2,
CLTC, CNGB3, COPB1, COPB2, COPS7B, CPLX2, CRYGA, CTCF, CXCR3, CYCS, DCAF4, DCAKD, DCTN1, DOCK6, DSN1, DTX2, DUSP3, DYNC2I1, DYRK1B, EDC3, EIF4G2, EIF5, ELOA2, EPHA1, ETFB,
ETV4, EXOSC7, EXOSC9, FAT1, FBXO24, FLOT2, FLT3LG, FN1, FOXE3, FOXRED2, FRAS1, FRMD4B, FURIN, GCGR, GDF15, GDNF, GNAS, GNL3, GPR31, GRK4, GTF2E2, GTF2F2, GTF2IRD1, GTSE1, H1-1,
H2AP, HEATR3, HEMK1, HES2, HIRIP3, HJURP, HLA-DOA, HNF4A, HOXA3, HOXD10, HTR4, HTR6, HUNK, HUWE1, HYAL2, IDH1, IFNA17, IGF2R, IGHV5-78, IL17RC, IL1RAPL1, IL36R, IMMT, INSL6, INTS7,
KANK1, KAT8, KCNJ13, KDELR2, KDM1A, KIAA0586, KIF20B, KIR3DX1, KLHL22, KLHL23, KRT8, LILRP2, LINC01558, LINC01963, LOC80054, LRP1, LRP5L, LRRC20, LY6G6E, MAP1B, MAP4K4, MARCHF7, MATR3, MC1R, MCPH1,
MDFI, MET, MGC4859, MIIP, MKKS, MKRN3, MON2, MPHOSPH10, MRPL19, MRPL9, MRPS18A, MT4, MTOR, MYD88, N4BP2L1, NAALADL1, NACA2, NACA4P, NAGLU, NCAPH, NDUFA5, NEUROD4, NFRKB, NFX1, NIPSNAP1,
NKX6-1, NMT1, NOL8, NOP56, NPAS2, NRAP, NRF1, NUP54, NXN, ODF1, OGDHL, OGG1, ONECUT2, OPRM1, OR10C1, OSM, P2RY6, PAK2, PARP3, PATZ1, PBRM1, PCDHA2, PHF3, PIN1P1, PLCB2,
PLIN2, PML, PPIAL4A, PPP1R12A, PPP2R1B, PPP2R3C, PPY2P, PRDM4, PRPF4, PSD4, PSMA4, PSMB5, PSMD1, PTGES3, PTK2, PTPA, PTPN2, PTPRB, PVR, PWP1, QRSL1, RAB30, RAD54L2, RASA3, RBBP6,
RBL1, RBM10, RECQL4, RGS14, RGS9, RGSL1, RIF1, RORC, ROS1, RRBP1, RREB1, RRP15, SBF1, SCIN, SCNN1G, SDC1, SENP6, SERPINA10, SETD2, SETMAR, SFT2D2, SGF29, SHLD2, SKIC8, SLC17A2,
SLC22A3, SLC35B1, SLC6A2, SLTM, SMAGP, SMARCA4, SMARCC1, SMYD5, SNRNP200, SNX6, SRP72, SRSF3, SUN2, SYN3, TACC2, TADA3, TBC1D29P, TBX10, TCF25, TCF3, TCP10L3, TMEM248, TMX4, TNK2, TOP3B,
TP53BP2, TRABD, TRAV8-3, TRIM14, TUBA1A, TUBD1, TUFM, TXLNG, TXNDC9, UBOX5, USP24, VAX2, VPREB1, VPS13D, VPS26A, WIZ, XPA, XRCC6, XYLB, YWHAH-AS1, ZNF276, ZNF609, ZNF639, ZNF74, ZSCAN12
